Organism: Homo sapiens
Source: Enrichr library Sciplex Drug Perturbation Signatures 2025
Set type: genes differentially expressed after treatment with a drug or compound
Resource: https://jaspar.elixir.no/

Up-regulated or higher (499):
ABCA5, ABCC5, ABHD12, ABL1, ABTB2, ACER2, ACER3, ACSL3, ADARB1, ADCY5, ADGRV1, ADIPOR2, AFF1, AFF4, AGAP1, AGO3, AHCYL2, AKAP13, AMBRA1, ANKRD28, ARB2A, ARHGAP18, ARHGAP32, ARL13B, ARL15,
ASL, ASTN2, ATF7IP2, ATG4B, ATOSA, ATP1B3, ATP2A3, ATP8B1, ATP8B2, ATRN, B2M, B3GALNT2, BAG3, BAMBI, BAZ2B, BBX, BCKDHB, BIRC6, BMP2K, BMPR2, BOLA1, BRD2, BTBD7, CADM1, CADM2,
CADPS2, CALM1, CAPRIN1, CBR4, CCSER2, CDC42BPB, CDYL, CERT1, CHKA, CLEC16A, CLN8, CLPTM1, CLTC, CNNM4, CNOT4, COTL1, CRK, CRKL, CRTAC1, CSGALNACT2, CTNNA1, CTNND2, CYP20A1, CYTH1, DCAF10,
DCBLD2, DCDC2, DCXR, DDHD1, DENND4A, DENND5B, DGAT1, DLGAP4, DNAH14, DNAJC1, DNM1L, DOP1B, DPP8, DYNC1LI1, DYNC2I1, EEIG1, EFCAB14, EFNB2, EFR3B, EIF5, ELF3, ELL2, ELOVL5, ELOVL7, ELP2,
EMC1, EML4, ENTPD5, EPB41L2, EPB41L5, EPHA7, EPPK1, ERBB2, ERC2, ESCO1, ESYT2, ETFA, EXOC6B, FAM107B, FAM168B, FAM177A1, FAM219A, FAM50A, FAM91A1, FBXO34, FBXW7, FBXW8, FGD6, FGFR1, FGFR1OP2,
FLNA, FMNL2, FMR1, FNBP1, FNBP1L, FRMD5, FRYL, FUT8, FZR1, G3BP1, GAK, GAPDH, GAREM1, GATA3, GATAD2B, GCLC, GDE1, GDF11, GLG1, GLS2, GNS, GOLM2, GPHN, GPHRA, GPR137C,
GPR157, GPRC5A, GRAMD1A, GRB2, GREB1L, GSK3B, GSN, GTF3C1, GYS1, H2AC6, H2AJ, H2BC15, H2BC21, H2BC4, H2BC5, H2BC6, H2BC8, H3-3B, H3C12, H3C4, H4C8, HAGH, HDGFL3, HEATR5B, HECTD4,
HERC1, HERC4, HEXIM1, HNRNPA0, HNRNPC, HS6ST1, HSP90AA1, HYCC2, HYOU1, IDI1, IER5, IFT88, IGBP1, INPP4A, INTS2, INTS6, IP6K1, ITPR1, ITPR2, JAK1, KATNIP, KCNC3, KDM5C, KIAA0319L, KIAA1958,
KIDINS220, KIF3A, KLF3, KLHL28, KLHL29, KRT18, KRT19, KRT8, LARP1B, LARP4, LCOR, LOC102724023, LRBA, LRPAP1, MACROD2, MAN2A1, MAP3K13, MAP3K9, MAPKAP1, MARCHF3, MARCKSL1, MARK3, MAST4, MCL1, MCU,
MFSD12, MGA, MIDN, MMAB, MMP16, MORC3, MRNIP, MRPL13, MSL2, MYCBP2, MYL6, MYLIP, NAV1, NBEA, NCEH1, NCOA1, NCOA3, NETO2, NFAT5, NFATC3, NFE2L1, NFKBIZ, NLK, NOCT, NPNT,
NPTXR, NQO1, NR6A1, NUP210L, NXN, OAZ1, OCIAD1, OGA, OLA1, ORMDL2, OTUD7B, P4HA1, PAFAH1B1, PAG1, PAPSS1, PAWR, PBX1, PCBP3, PCLO, PCNX1, PCYOX1, PDSS2, PEAK1, PGRMC2, PHF20,
PHLPP2, PI4KA, PIAS1, PICALM, PIEZO1, PIGT, PIK3C2A, PIP4K2A, PIP5K1A, PLEKHA1, PLEKHF2, PMPCA, POLR2A, POLR2L, POLR3A, PPFIA1, PPM1D, PPM1G, PPP1R13B, PPP1R21, PPP3CA, PPP6R3, PRDM4, PRKCA, PRKCE,
PROC, PSD3, PSME4, PTGES2, PTPN1, PTPN12, PTPN13, PTPRG, PTPRK, PTTG1IP, PUS7, QSOX1, RAB11FIP3, RAB1A, RAB3GAP1, RAB7A, RABGAP1, RALGAPA1, RALGAPA2, RANBP2, RAP1B, RAP1GDS1, RAPGEF2, RASEF, RBBP5,
RBM25, RBM4, RBM6, RCAN2, REEP3, RERE, RIC1, RMND1, RNF115, RNF216, ROBO1, RPL28, RPL38, RPLP1, RPS13, RPS17, RPS20, RPS21, RPS4X, RPS5, RPS6KA5, RPS6KB1, RSF1, RTN3, RUNX1,
SAMD8, SBNO1, SCD5, SCPEP1, SDC4, SEC23IP, SEC24A, SECISBP2, SECISBP2L, SELENOT, SEMA5A, SENP5, SETD2, SFPQ, SHARPIN, SIPA1L3, SKP1, SLC12A2, SLC30A9, SLC38A10, SLC38A2, SLC44A1, SLC9A1, SMYD3, SND1,
SNTB2, SNX25, SOS1, SOX4, SPAG9, SPATS2, SPINT2, SPIRE1, SPTAN1, SPTBN1, SPTLC2, SRPK2, SSBP2, SSR4, ST3GAL1, STAT3, STIP1, STK24, STK38L, STOM, STX16, STX3, STXBP4, SWI5, SYAP1,
SYTL2, TAF15, TAF2, TAF7, TAOK3, TATDN1, TBC1D16, TBC1D8, TCF7L2, TECPR2, TENT2, TEX14, TGIF1, TIAM1, TLN2, TM7SF2, TM9SF2, TMEM131, TMEM131L, TMEM267, TMEM65, TMTC2, TNRC18, TNRC6A, TOB1,
TOGARAM1, TOR1AIP2, TP53INP1, TPST1, TPT1, TRAM2, TRAPPC9, TRIM24, TRIM33, TRIM37, TRIO, TSC22D2, TSG101, TSGA10, TSPAN13, TTC17, TTC8, TXNIP, TXNRD1, TYW1B, UACA, UBA52, UBAP2, UBE2D2, UBE2D3,
UBE2H, UBE3A, UBL4A, UBR2, UBR3, UBR4, UGDH, ULK2, UNC13B, USP22, USP25, USP34, VCP, VMP1, VPS13A, VPS26A, VPS53, VTI1A, WASHC4, WDFY2, WDR20, WDR27, WDR37, WDR44, WDR70,
WDR89, WSB1, WWP1, XBP1, XKR6, XPR1, XYLT1, YLPM1, ZBTB11, ZCCHC14, ZDHHC7, ZFAND3, ZFAND6, ZFYVE1, ZKSCAN1, ZMYM2, ZNF124, ZNF217, ZNF652, ZNF675, ZNF91, ZSWIM5, ZSWIM6, ZXDC

Down-regulated or lower (499):
MBNL1, CALR, MKI67, ACBD6, AVL9, RPL29, PAN3, TMPRSS4, CAMK1D, OXR1, LY6E, MUC1, TRPM7, RSL1D1, MRPL41, FANCI, FANCD2, DSCAM, TJP1, MIS18BP1, STARD10, PRRC2B, RNF213, HMGB1, RPL32,
ACTN4, SYNE2, NFATC2IP, CHD4, SVIL, ITGAV, ENO1, ESRP1, NT5C2, CHD3, PDXK, GSE1, MBD4, GNA12, CCNI, RACK1, FBXL17, SENP6, DENND1A, RPS18, RPL35A, TANC2, NFATC2, EEF1A1, ENOSF1,
NECAB1, SKIL, AGR2, RBM47, PPP2R5E, FREM2, ANP32B, FGF12, EEF1A2, NEBL, NTN1, RPL5, FXYD3, HSP90AB1, KYNU, FOXK1, PIGU, WASF2, PA2G4, MUSK, HNRNPUL1, UBE2E2, TFF1, SHANK2, ESR1,
IGF1R, PATJ, DOCK6, MSI2, ABI2, MALRD1, STARD13, HIP1, GPC6, KMT5B, SREBF2, SH3D19, XIAP, DDX56, CARM1, EEF1D, EMP2, ZHX2, UBR5, HNRNPR, NF1, PIK3CB, RPL30, SLC6A14, TAPBP,
PDIA6, ATAD2B, IRS1, MYO1D, KAT6B, RPL8, DLG5, CSDE1, HSPD1, ZNF106, MCM4, SIL1, HDGF, DSPP, KDELR1, KANSL1, DIP2C, LGALS3BP, DNMT1, HSPB1, SUCO, NUCKS1, RHOA, STC2, GFRA1,
DSTYK, THSD4, TRIM56, BRI3BP, CDK6, TSC22D1, ARFGEF1, TLK1, RPS29, ZMYND8, TM9SF4, NDE1, RBBP7, JADE2, MACC1, IGFBP5, GABPB2, AREG, NIPAL2, MVD, AGO2, EXOC4, SMIM44, RPL34, KPNB1,
VAV2, TMEM150C, FNDC3A, COX8A, CCDC170, CUX1, SETDB1, CYB561, PRR11, CELSR2, TRERF1, SIDT1, PHIP, MYO1E, FKBP4, LMNA, DCAF7, TMOD3, MAZ, GNGT1, SFXN2, PPP1CA, SACK1B, TMED8, SULF2,
MYH14, ZNRF1, REST, RIN2, CENPB, LPP, LPCAT1, NSD2, PARD6B, TMPO, CCND1, MAML3, ITPRID2, PTPRA, RPL37A, GTF2IRD1, AHNAK, SERF2, SLC25A43, EIF4G3, MED13L, DTD1, TMCC1, LARP1, MLPH,
ARID2, IQANK1, SPRED2, ARID5B, CDKAL1, JARID2, PGR, TET2, CSE1L, VPS28, GALNT6, EIF2AK2, EIF4G1, TRPS1, TCF12, ATP9A, WDHD1, FOXP1, BAZ1B, DICER1, ADAR, BRIP1, PLEC, LDLRAD4, RAPGEF1,
TFF3, AKAP9, CBFA2T2, NHS, ANO10, CLIC4, ANXA2, SLC24A3, NCKAP1, S100A11, NCOR2, ZFP36L2, MBD5, RREB1, ARID1B, MLLT10, NRP1, SCUBE2, MTHFD1L, SEPTIN9, RFC3, TPD52, EPHA6, FYCO1, ZFHX3,
TUBA1B, RAB31, COX4I1, ANK3, MACF1, ELAPOR1, SYNGR2, NCAM2, CALCR, MRPL30, ITGA2, FAM193A, NAALADL2, PACS1, ETF1, CMIP, ZMYND11, ZNF367, DOCK1, PTPRJ, ATXN7, RAP1A, SIN3A, ELOVL6, ARID4B,
RPL23A, CACNG4, RAB22A, CREBBP, TMEM164, SPNS1, ABHD2, SLC4A10, GNAS, NDUFS1, TBL1X, LYPD6, ADAMTS19, DIAPH2, TRIP11, NHSL1, NCKAP5, ARPC2, ZDHHC20, SPIDR, ZNF280D, GTF2I, CDH15, BCAS3, UTRN,
LONRF2, CBX5, LRP1B, DHDDS, SLC25A25, MACROD1, VKORC1L1, SF3B3, RAB10, TXN2, POTEF, TTC28, TPX2, SMARCA4, PERP, GREB1, ABAT, CENPP, ASPM, ERGIC1, MAP3K20, EPHA4, EZH2, PDE8A, MTDH,
ST6GALNAC2, GGA2, GNA14, HMCN1, LRPPRC, B4GALT1, UBTF, PRKAG2, RPTOR, ATAD2, MYBL2, AMZ1, XPO1, GOLGA4, SSR2, SYT1, JMJD1C, LRIF1, SUMF1, RBL1, NAP1L1, TTLL10, EDC3, SLC25A1, PRLR,
ARHGAP11B, FANCA, CXXC5, MAVS, SLCO3A1, BPTF, CAPZB, HUWE1, NCOA2, THOC7, SLC7A2, NSMCE2, DNMBP, INPP4B, PRKDC, NR2F2, TBC1D5, BRD4, SEZ6L2, RPS11, CCT5, MECOM, NCOR1, PFKFB3, FLNB,
HIVEP3, LARGE1, ABCA12, IFI6, DIDO1, ATRNL1, ACTN1, POGZ, NPDC1, HS3ST3A1, FCHSD2, SGCG, FMN1, NRCAM, PPP2R5C, NDUFAF6, SRGAP1, SLC38A1, IARS1, TPM3, DYNC1H1, PPIG, DARS1, BRCA2, PMEPA1,
HIF1A, NECTIN2, CTSD, ERBB3, ZNF148, CPA6, KIF16B, LDLR, RHOD, CEP15, IQCE, ADCY1, KLHL36, ITGB4, TRIM44, MYO5A, STX8, EIF5AL1, HDLBP, HCFC1, FRS2, MORF4L1, IMMP2L, YWHAB, CUEDC1,
EVL, TPM4, AKAP10, TUBB, TOP6BL, ERBB4, TENM3, LRP10, RNF103-CHMP3, CD63, TMEM64, BRCA1, KIAA1671, TGFB2, LRRC58, BARD1, USP32, SAMD1, R3HDM2, THRB, GNAQ, NPRL3, ARHGAP21, NPAS3, REPS1,
RASGRP1, SLC1A5, TPI1, FAM168A, SCMH1, MYO5C, PRC1, NSD1, SDK1, BMP7, TTF2, PKIB, PCED1B, PALLD, RPRD2, FDPS, CELF1, APPBP2, PFN1, WWOX, KIF13A, PLXDC2, RPL14, PUM1, SET,
SCD, CHD6, CBX3, RAD51B, SERPINA3, KRT80, KMT2C, TUG1, RPL10A, APRT, MREG, ERBIN, SEMA3C, HECW2, IDH2, TPD52L1, DPH6, RPL21, KMT2A, SAP130, EPB41, PARD3, TBL1XR1, PTPRF

Gene list: MCF7 JQ1 1ΜM 24H
